BRD-K47717570_NBQX disodium salt_HCC515_24.0_h_10.0_um
Homo sapiens, Harmonizome dataset LINCS L1000 CMAP Signatures of Differentially Expressed Genes for Small Molecules

Set type: small molecule perturbation
Association: gene-small molecule associations by differential expression of gene following small molecule perturbation
Measurement: gene expression by L1000 assay

Increased expression (69):
- 1060P11.3
- AQP3 (aquaporin 3 (Gill blood group))
- ATP2A2 (ATPase sarcoplasmic/endoplasmic reticulum Ca2+ transporting 2)
- AZGP1 (alpha-2-glycoprotein 1, zinc-binding)
- BBOX1 (gamma-butyrobetaine hydroxylase 1)
- CALML3 (calmodulin like 3)
- CD40 (CD40 molecule)
- CD9 (CD9 molecule)
- CHGB (chromogranin B)
- COG7 (component of oligomeric golgi complex 7)
- COXFA4L2 (cytochrome c oxidase hypoxia associated subunit FA4L2)
- CRABP2 (cellular retinoic acid binding protein 2)
- CTNND1 (catenin delta 1)
- CX3CL1 (C-X3-C motif chemokine ligand 1)
- DENND1B (DENN domain containing 1B)
- EHD3 (EH domain containing 3)
- EZR (ezrin)
- FABP4 (fatty acid binding protein 4)
- FBLN1 (fibulin 1)
- FCGBP (Fc gamma binding protein)
- FGFR2 (fibroblast growth factor receptor 2)
- FRZB (frizzled related protein)
- FZD1 (frizzled class receptor 1)
- GABRP (gamma-aminobutyric acid type A receptor subunit pi)
- GNAS (GNAS complex locus)
- GP2 (glycoprotein 2)
- H1-2 (H1.2 linker histone, cluster member)
- H2AC8 (H2A clustered histone 8)
- H2BC21 (H2B clustered histone 21)
- H2BC5 (H2B clustered histone 5)
- H3C10 (H3 clustered histone 10)
- HK2 (hexokinase 2)
- HLA-DPA1 (major histocompatibility complex, class II, DP alpha 1)
- HSPA4 (heat shock protein family A (Hsp70) member 4)
- ID4 (inhibitor of DNA binding 4)
- IDH1 (isocitrate dehydrogenase (NADP(+)) 1)
- IGHM (immunoglobulin heavy constant mu)
- IGLL3P (immunoglobulin lambda like polypeptide 3, pseudogene)
- JCHAIN (joining chain of multimeric IgA and IgM)
- KRT13 (keratin 13)
- KRT15 (keratin 15)
- KRT19 (keratin 19)
- MME (membrane metalloendopeptidase)
- MMP12 (matrix metallopeptidase 12)
- OLFM4 (olfactomedin 4)
- OSBPL10 (oxysterol binding protein like 10)
- PCK2 (phosphoenolpyruvate carboxykinase 2, mitochondrial)
- PERP (p53 apoptosis effector related to PMP22)
- PLA2G4A (phospholipase A2 group IVA)
- PLPP3 (phospholipid phosphatase 3)
- PON3 (paraoxonase 3)
- PTPRK (protein tyrosine phosphatase receptor type K)
- RAB21 (RAB21, member RAS oncogene family)
- RAI14 (retinoic acid induced 14)
- RGCC (regulator of cell cycle)
- SCGB1D2 (secretoglobin family 1D member 2)
- SELENBP1 (selenium binding protein 1)
- SLC14A1 (solute carrier family 14 member 1 (Kidd blood group))
- SLC27A3 (solute carrier family 27 member 3)
- SLC5A3 (solute carrier family 5 member 3)
- SRGN (serglycin)
- ST3GAL1 (ST3 beta-galactoside alpha-2,3-sialyltransferase 1)
- STC1 (stanniocalcin 1)
- SUPV3L1 (Suv3 like RNA helicase)
- TACSTD2 (tumor associated calcium signal transducer 2)
- TBXA2R (thromboxane A2 receptor)
- TCTA (T cell leukemia translocation altered)
- TMEM158 (transmembrane protein 158)
- VEGFA (vascular endothelial growth factor A)

Decreased expression (45):
- NGRN (neugrin, neurite outgrowth associated)
- GPX3 (glutathione peroxidase 3)
- PMEPA1 (prostate transmembrane protein, androgen induced 1)
- SELENOW (selenoprotein W)
- BMI1 (BMI1 proto-oncogene, polycomb ring finger)
- IFI27 (interferon alpha inducible protein 27)
- THBS4 (thrombospondin 4)
- SLC25A36 (solute carrier family 25 member 36)
- COL5A1 (collagen type V alpha 1 chain)
- LAMC2 (laminin subunit gamma 2)
- AKR1C3 (aldo-keto reductase family 1 member C3)
- NOTCH2NLA (notch 2 N-terminal like A)
- HOXC6 (homeobox C6)
- NPY (neuropeptide Y)
- ICAM2 (intercellular adhesion molecule 2)
- ABCC4 (ATP binding cassette subfamily C member 4 (PEL blood group))
- ITGAV (integrin subunit alpha V)
- AGR2 (anterior gradient 2, protein disulphide isomerase family member)
- AKR1C1 (aldo-keto reductase family 1 member C1)
- ABHD2 (abhydrolase domain containing 2, acylglycerol lipase)
- AREG (amphiregulin)
- AXL (AXL receptor tyrosine kinase)
- BST2 (bone marrow stromal cell antigen 2)
- DICER1 (dicer 1, ribonuclease III)
- NFIB (nuclear factor I B)
- FCGR1BP (Fc gamma receptor Ib, pseudogene)
- HSPA8 (heat shock protein family A (Hsp70) member 8)
- RECQL (RecQ like helicase)
- AKR1C2 (aldo-keto reductase family 1 member C2)
- SELL (selectin L)
- NR2F2 (nuclear receptor subfamily 2 group F member 2)
- SRSF7 (serine and arginine rich splicing factor 7)
- ZBTB20 (zinc finger and BTB domain containing 20)
- PCDH9 (protocadherin 9)
- TGFBI (transforming growth factor beta induced)
- PROM1 (prominin 1)
- PAK1 (p21 (RAC1) activated kinase 1)
- HTRA1 (HtrA serine peptidase 1)
- NNMT (nicotinamide N-methyltransferase)
- TMEM260 (transmembrane protein 260)
- RPL37A (ribosomal protein L37a)
- SLC20A1 (solute carrier family 20 member 1)
- BEX3 (brain expressed X-linked 3)
- SFN (stratifin)
- TNFAIP3 (TNF alpha induced protein 3)
